Gene set: CPC012 A549 24H-BRD-K78701355-10.0
Species: Homo sapiens
Database: Enrichr library LINCS L1000 Chem Pert
Set type: genes differentially expressed after treatment with a drug or compound
Resource: https://clue.io/

Up-regulated or higher (112):
ABI2 ACTL8 ADAM10 AGO2 AKAP13 AMOT ANK2 AP2S1 ARHGAP33 ARID4B ATN1 BEST2 BLOC1S1 BMPR1A CCND1 CCND2 CD4 CD40 CDK10 CDK19 CENPN CFAP298 CNDP2 CNOT8 COA1
COL11A1 CPSF7 CYP2C9 CYP2J2 CYP2R1 DDX17 DEFB1 DIMT1 DLGAP2 DSN1 EN1 EPHB2 ESR1 EXT1 FAM234B FAM50A FCGR2C GOLGA2 GTF2H2B GYG2 HIGD2A HNRNPA3 HSPG2 HTR3A IFI44L
IFNA2 IFRD1 IGF1R IGF2R IGFALS IGFBP6 IGKC IL16 INF2 IPO9 IQGAP1 ITGA1 ITGA2B ITGB1BP1 ITGB5 ITGB6 ITGBL1 JPT2 KCND3 KCNJ12 KCNQ2 KDM4A KDM5B KRT31 KRT84
LPAL2 LRPAP1 NR4A2 OGFOD1 PARM1 PCMT1 PDLIM4 PIGH PLEKHM1 PLGRKT PLIN3 PMEPA1 PPFIBP2 PPIA PPOX PRAF2 PRSS23 PTMA PWP1 RENBP SPDL1 ST8SIA2 ST8SIA3 TALDO1 TANC2
TBC1D30 TCAF1 TCF20 TCP11L1 TEAD4 TG TM4SF1 ULK2 ZNF132 ZNF195 ZNF783 ZNHIT3

Down-regulated or lower (98):
- ABCF3 (ATP binding cassette subfamily F member 3)
- ABCG1 (ATP binding cassette subfamily G member 1)
- ABHD5 (abhydrolase domain containing 5, lysophosphatidic acid acyltransferase)
- ACSF2 (acyl-CoA synthetase family member 2)
- AGK (acylglycerol kinase)
- AGL (amylo-alpha-1,6-glucosidase and 4-alpha-glucanotransferase)
- ALDH3A1 (aldehyde dehydrogenase 3 family member A1)
- ALDH3A2 (aldehyde dehydrogenase 3 family member A2)
- AMZ2 (archaelysin family metallopeptidase 2)
- ANKRD12 (ankyrin repeat domain 12)
- AP1M2 (adaptor related protein complex 1 subunit mu 2)
- APMAP (adipocyte plasma membrane associated protein)
- APOD (apolipoprotein D)
- ARHGAP25 (Rho GTPase activating protein 25)
- ARTN (artemin)
- ATP13A1 (ATPase 13A1)
- ATP2C1 (ATPase secretory pathway Ca2+ transporting 1)
- ATP9A (ATPase phospholipid transporting 9A)
- B3GALT1 (beta-1,3-galactosyltransferase 1)
- BASP1 (brain abundant membrane attached signal protein 1)
- BAX (BCL2 associated X, apoptosis regulator)
- BIRC7 (baculoviral IAP repeat containing 7)
- BRD4 (bromodomain containing 4)
- BTBD3 (BTB domain containing 3)
- CASKIN2 (CASK interacting protein 2)
- CCDC15 (coiled-coil domain containing 15)
- CCDC33 (coiled-coil domain containing 33)
- CCDC40 (coiled-coil domain 40 molecular ruler complex subunit)
- CCL5 (C-C motif chemokine ligand 5)
- CD6 (CD6 molecule)
- CD81 (CD81 molecule)
- CDC14B (cell division cycle 14B)
- CDKN2A (cyclin dependent kinase inhibitor 2A)
- CDT1 (chromatin licensing and DNA replication factor 1)
- CEP135 (centrosomal protein 135)
- CEP83 (centrosomal protein 83)
- CGREF1 (cell growth regulator with EF-hand domain 1)
- CHD3 (chromodomain helicase DNA binding protein 3)
- CLN3 (CLN3 lysosomal/endosomal transmembrane protein, battenin)
- COL8A1 (collagen type VIII alpha 1 chain)
- CREB1 (cAMP responsive element binding protein 1)
- CYLC1 (cylicin 1)
- DCAF6 (DDB1 and CUL4 associated factor 6)
- DCP1A (decapping mRNA 1A)
- DENR (density regulated re-initiation and release factor)
- DMP1 (dentin matrix acidic phosphoprotein 1)
- DNAH17 (dynein axonemal heavy chain 17)
- DNAJC4 (DnaJ heat shock protein family (Hsp40) member C4)
- DPT (dermatopontin)
- DPY19L2P2 (DPY19L2 pseudogene 2)
- DPYD (dihydropyrimidine dehydrogenase)
- DRD1 (dopamine receptor D1)
- DSCR4 (Down syndrome critical region 4)
- DSP (desmoplakin)
- DTNB (dystrobrevin beta)
- DVL2 (dishevelled segment polarity protein 2)
- DYNC2LI1 (dynein cytoplasmic 2 light intermediate chain 1)
- DYNLL1 (dynein light chain LC8-type 1)
- EFHD1 (EF-hand domain family member D1)
- EHMT1 (euchromatic histone lysine methyltransferase 1)
- EIF5B (eukaryotic translation initiation factor 5B)
- ELAVL4 (ELAV like RNA binding protein 4)
- ELK4 (ETS transcription factor ELK4)
- ENPP1 (ectonucleotide pyrophosphatase/phosphodiesterase 1)
- EP300 (EP300 lysine acetyltransferase)
- EPHA3 (EPH receptor A3)
- ERG (ETS transcription factor ERG)
- FAM120A (family with sequence similarity 120 member A)
- FAM135A (family with sequence similarity 135 member A)
- GAR1 (GAR1 ribonucleoprotein)
- GHRHR (growth hormone releasing hormone receptor)
- GPX2 (glutathione peroxidase 2)
- GSTZ1 (glutathione S-transferase zeta 1)
- H3C11 (H3 clustered histone 11)
- HEG1 (heart development protein with EGF like domains 1)
- HLA-DRA (major histocompatibility complex, class II, DR alpha)
- HNRNPH2 (heterogeneous nuclear ribonucleoprotein H2)
- HNRNPH3 (heterogeneous nuclear ribonucleoprotein H3)
- IPO7 (importin 7)
- KLK13 (kallikrein related peptidase 13)
- KNOP1 (lysine rich nucleolar protein 1)
- LHX1 (LIM homeobox 1)
- LOC644450
- MISP (mitotic spindle positioning)
- MTCL1 (microtubule crosslinking factor 1)
- NALF2 (NALCN channel auxiliary factor 2)
- NTRK2 (neurotrophic receptor tyrosine kinase 2)
- PCM1 (pericentriolar material 1)
- PNMA2 (PNMA family member 2)
- PRDX6 (peroxiredoxin 6)
- PTK2B (protein tyrosine kinase 2 beta)
- RAB4A (RAB4A, member RAS oncogene family)
- SZRD1 (SUZ RNA binding domain containing 1)
- TIMCC (TIM double twin CX3C motif chaperone)
- TIPARP (TCDD inducible poly(ADP-ribose) polymerase)
- TMEM109 (transmembrane protein 109)
- TMEM230 (transmembrane protein 230)
- TNIP1 (TNFAIP3 interacting protein 1)
